# BRD-K36737713_-666_MCF7_6.0_h_10.0_um

Organism: Homo sapiens
Source: Harmonizome dataset LINCS L1000 CMAP Signatures of Differentially Expressed Genes for Small Molecules
Set type: small molecule perturbation
Association: gene-small molecule associations by differential expression of gene following small molecule perturbation
Measurement: gene expression by L1000 assay

Increased expression (73):
1060P11.3 ABCB6 ABHD4 ADM AKR1B10 AKR1C1 AKR1C2 AKR1C3 ALDH3A1 ASNS BAG2 BRD2 CD58 CHAC1 COL11A1 CXCL8 DDIT3 DDIT4 DDX3Y DKK1 DNAJB1 DNAJB9 DUSP5 EMP1 EVI2A
EVI2B FOSL1 G6PD GABARAPL1 GCLM GDF15 GULP1 HMOX1 HSPA1A HSPA6 HTATIP2 IER5 IFRD1 INSIG1 KCNJ15 KLF4 LRP8 ME1 MUC5B NAMPT NFIL3 NQO1 P4HA1 PDE4DIP PGD
PIP5K1B PIR PLA1A PLAC8 PPP1R15A RPS4Y1 RRAGD S100A2 SEL1L3 SFN SLC1A1 SLC3A2 SLC7A11 SQSTM1 TALDO1 TMEM97 TNPO1 TRIM16 TSKU TXN TXNRD1 UCHL1 UGCG

Decreased expression (37):
A2M ACTG2 ASCL1 CCL20 CD24 CD36 CLDN3 COL5A2 COL6A1 CPE CRABP2 DPYSL3 FNBP1 GSN HES1 HLA-DQA1 HLA-DQB1 HPGD IGHM IQGAP1 LGALS3 MARCKS MEIS2 NFKBIA NR2F1
NREP PEG10 POSTN RAB31 SELENBP1 SNX7 SOX4 SPON1 TCF4 TNS1 VCAN XIST
